Organism: Homo sapiens
Source: Harmonizome dataset CMAP Signatures of Differentially Expressed Genes for Small Molecules
Set type: small molecule perturbation
Association: gene-small molecule associations by differential expression of gene following small molecule perturbation
Measurement: gene expression by microarray

Increased expression (99):
ABCA8 ADAM11 ADAMDEC1 AK5 ARTN B9D2 C8A CARD10 CCDC28B CD58 CD6 CDC25C CEP295 CFAP68 CNGB3 COL10A1 COL9A3 CSPG4 E2F4 EPB41L5 FAM163A FLJ11292 FLRT2 GAL GJA8
GNL3LP1 H2AC16 H2AX HGD HOXB1 HSPB6 HYAL4 IDS IGHM KCNAB1 KCNF1 KIF21B KLRC4 LARGE1 LILRA1 LILRB1 LOC79999 LYRM9 MNMIP1 MRAS MTCL2 MYL10 MYOC NCAM1 NEFM
NF1 NFIB NIPAL3 NMUR1 NOS1AP NPVF NR5A2 NRP2 NRXN3 NTRK3 OAS1 OR10H2 OR2H2 ORM1 OSGIN2 PARP8 PDCD2 PDE12 PEX3 PLXNB3 PRDM12 PTPRCAP RBFOX1 RPL10L RPL23AP32
SARM1 SH3BP2 SLC19A1 SLC22A14 SLC34A2 SLC44A1 SNX1 SPO11 STX7 SUSD5 SYCP2 TAL1 TDRD12 TGFB1 TIMP3 TMEM140 TNFSF10 TP53TG5 TTC22 UNC13A VHL WNT2B ZC3H7B ZNF81

Decreased expression (96):
- OAS3 (2'-5'-oligoadenylate synthetase 3)
- ADGRG6 (adhesion G protein-coupled receptor G6)
- ADAM15 (ADAM metallopeptidase domain 15)
- EXOC5 (exocyst complex component 5)
- NT5E (5'-nucleotidase ecto)
- ZNF141 (zinc finger protein 141)
- RAB35 (RAB35, member RAS oncogene family)
- HOXA1 (homeobox A1)
- MBTPS2 (membrane bound transcription factor peptidase, site 2)
- AFAP1 (actin filament associated protein 1)
- THBS3 (thrombospondin 3)
- PLEKHJ1 (pleckstrin homology domain containing J1)
- ZC3H12A (zinc finger CCCH-type containing 12A)
- APOLD1 (apolipoprotein L domain containing 1)
- WDR91 (WD repeat domain 91)
- LRP5L (LDL receptor related protein 5 like (pseudogene))
- PELP1 (proline, glutamate and leucine rich protein 1)
- RPH3AL (rabphilin 3A like (without C2 domains))
- EFNA3 (ephrin A3)
- ABHD17B (abhydrolase domain containing 17B, depalmitoylase)
- USP5 (ubiquitin specific peptidase 5)
- NDE1 (nudE neurodevelopment protein 1)
- CEP85 (centrosomal protein 85)
- TSPAN1 (tetraspanin 1)
- CHM (CHM Rab escort protein)
- EYA4 (EYA transcriptional coactivator and phosphatase 4)
- PDGFRL (platelet derived growth factor receptor like)
- PIEZO1 (piezo type mechanosensitive ion channel component 1 (Er blood group))
- CLDN15 (claudin 15)
- R3HCC1L (R3H domain and coiled-coil containing 1 like)
- F3 (coagulation factor III, tissue factor)
- TNKS2 (tankyrase 2)
- USB1 (U6 snRNA biogenesis phosphodiesterase 1)
- TRIM25 (tripartite motif containing 25)
- FER (FER tyrosine kinase)
- PLA2G4A (phospholipase A2 group IVA)
- HIVEP3 (HIVEP zinc finger 3)
- KMT5A (lysine methyltransferase 5A)
- C9orf40 (chromosome 9 open reading frame 40)
- LOC100127972
- ZNF76 (zinc finger protein 76)
- CDH3 (cadherin 3)
- OGDH (oxoglutarate dehydrogenase)
- KLF3 (KLF transcription factor 3)
- CLDND1 (claudin domain containing 1)
- EML4 (EMAP like 4)
- FKBP10 (FKBP prolyl isomerase 10)
- ZNF428 (zinc finger protein 428)
- P3H2 (prolyl 3-hydroxylase 2)
- SGPP1 (sphingosine-1-phosphate phosphatase 1)
- MTNAP1 (mitochondrial nucleoid associated protein 1)
- CWF19L1 (CWF19 like cell cycle control factor 1)
- PUS7L (pseudouridine synthase 7 like)
- SLC25A28 (solute carrier family 25 member 28)
- CHD8 (chromodomain helicase DNA binding protein 8)
- POLR1F (RNA polymerase I subunit F)
- ADAMTS1 (ADAM metallopeptidase with thrombospondin type 1 motif 1)
- EVPL (envoplakin)
- XAB2 (XPA binding protein 2)
- DDB1 (damage specific DNA binding protein 1)
- ZNF529 (zinc finger protein 529)
- ROM1 (retinal outer segment membrane protein 1)
- STARD3 (StAR related lipid transfer domain containing 3)
- SENP2 (SUMO specific peptidase 2)
- LIG4 (DNA ligase 4)
- ZNF675 (zinc finger protein 675)
- WDR33 (WD repeat domain 33)
- MBTPS1 (membrane bound transcription factor peptidase, site 1)
- IL32 (interleukin 32)
- SRD5A3 (steroid 5 alpha-reductase 3)
- NME5 (NME/NM23 family member 5)
- GNA13 (G protein subunit alpha 13)
- LCP1 (lymphocyte cytosolic protein 1)
- GPR176 (G protein-coupled receptor 176)
- GTPBP2 (GTP binding protein 2)
- CCNO (cyclin O)
- TOR4A (torsin family 4 member A)
- ADAM23 (ADAM metallopeptidase domain 23)
- ANOS1 (anosmin 1)
- CNTLN (centlein)
- PCOLCE (procollagen C-endopeptidase enhancer)
- HYAL3 (hyaluronidase 3)
- PRSS8 (serine protease 8)
- PAK6 (p21 (RAC1) activated kinase 6)
- SCYL2 (SCY1 like pseudokinase 2)
- WDR25 (WD repeat domain 25)
- DDX60 (DExD/H-box helicase 60)
- ZNF227 (zinc finger protein 227)
- THOP1 (thimet oligopeptidase 1)
- NFKBIL1 (NFKB inhibitor like 1)
- NHERF1 (NHERF family PDZ scaffold protein 1)
- DBF4B (DBF4B-CDC7 kinase regulatory subunit)
- GALNT14 (polypeptide N-acetylgalactosaminyltransferase 14)
- GDAP1 (ganglioside induced differentiation associated protein 1)
- FGD6 (FYVE, RhoGEF and PH domain containing 6)
- COLGALT2 (collagen beta(1-O)galactosyltransferase 2)

Set: meclozine-4646
